Gene list: LJP005 BT20 24H-NU-7441-3.33
Species: Homo sapiens
Database: Enrichr library LINCS L1000 Chem Pert
Set type: genes differentially expressed after treatment with a drug or compound
Resource: https://clue.io/

Up-regulated or higher (30):
- AIM2 (absent in melanoma 2)
- ALCAM (activated leukocyte cell adhesion molecule)
- ATP2B1 (ATPase plasma membrane Ca2+ transporting 1)
- BTG2 (BTG anti-proliferation factor 2)
- CADM1 (cell adhesion molecule 1)
- CHGB (chromogranin B)
- CLU (clusterin)
- COL6A3 (collagen type VI alpha 3 chain)
- FOLR1 (folate receptor alpha)
- GALNT12 (polypeptide N-acetylgalactosaminyltransferase 12)
- H1-2 (H1.2 linker histone, cluster member)
- H2AC6 (H2A clustered histone 6)
- H2BC5 (H2B clustered histone 5)
- H2BC8 (H2B clustered histone 8)
- HMGCR (3-hydroxy-3-methylglutaryl-CoA reductase)
- HMGCS1 (3-hydroxy-3-methylglutaryl-CoA synthase 1)
- KCNJ2 (potassium inwardly rectifying channel subfamily J member 2)
- LGR5 (leucine rich repeat containing G protein-coupled receptor 5)
- LRRN3 (leucine rich repeat neuronal 3)
- MMP7 (matrix metallopeptidase 7)
- NCAM1 (neural cell adhesion molecule 1)
- OSBPL10 (oxysterol binding protein like 10)
- PDE4B (phosphodiesterase 4B)
- PRUNE2 (prune homolog 2 with BCH domain)
- RFX5 (regulatory factor X5)
- RGS1 (regulator of G protein signaling 1)
- RPL31 (ribosomal protein L31)
- SELENBP1 (selenium binding protein 1)
- SH3BGRL (SH3 domain binding glutamate rich protein like)
- STMN2 (stathmin 2)

Down-regulated or lower (28):
- CXCL14 (C-X-C motif chemokine ligand 14)
- KLF4 (KLF transcription factor 4)
- TUBB2A (tubulin beta 2A class IIa)
- WWTR1 (WW domain containing transcription regulator 1)
- PTX3 (pentraxin 3)
- SYNGR3 (synaptogyrin 3)
- ANXA1 (annexin A1)
- G0S2 (G0/G1 switch 2)
- SAMD4A (sterile alpha motif domain containing 4A)
- COL5A1 (collagen type V alpha 1 chain)
- PLS3 (plastin 3)
- PLIN1 (perilipin 1)
- ASPN (asporin)
- TCN1 (transcobalamin 1)
- NFIB (nuclear factor I B)
- VCAN (versican)
- AREG (amphiregulin)
- LAMB1 (laminin subunit beta 1)
- DUSP1 (dual specificity phosphatase 1)
- TIMM9 (translocase of inner mitochondrial membrane 9)
- TIMP3 (TIMP metallopeptidase inhibitor 3)
- SDC2 (syndecan 2)
- ANXA3 (annexin A3)
- KRT18 (keratin 18)
- NNMT (nicotinamide N-methyltransferase)
- FCER1A (Fc epsilon receptor Ia)
- PTGER3 (prostaglandin E receptor 3)
- GPX3 (glutathione peroxidase 3)
